Organism: Homo sapiens
Source: CM4AI KOLF21J CRISPRi Gene Perturbation Atlas, Harmonizome

Up-regulated genes (302):
UNC80, CDH19, FAM181B, MEIS1, GIMAP4, C1QL2, SLC28A1, IL31RA, ZBTB26, CKM, MROH6, ZC3H11A, GH2, HRH4, PLK5, ETFBKMT, LAMA4, RAB36, CFAP65, HK3, MGARP, OR51I2, ADNP2, SPOCK2, CARD6,
ADAM21, FYCO1, FAM178B, F11, WDR5B, AFAP1L1, COL6A5, MAPK11, OLIG1, ADTRP, DNAJC5G, OR2AG2, ADGRA2, YIPF4, ITGA1, PTGER1, ODAD1, MEDAG, TRIM2, GYPB, ARL5C, GUCY2D, SLC25A46, NUGGC, MMP12,
ARL10, LEKR1, FLRT1, B3GNT6, EMP1, RNF38, UFSP1, COQ7, ALOX15B, ZAR1, GRIN1, B3GNT9, RHOXF2B, GABRR2, SOX8, MOS, RIPPLY3, CATSPERT, UBE2U, FAM167A, IRF4, VEGFB, TMEM179, SLC2A5, TSLP,
UNC93A, AVPR2, SUN3, TXNDC8, ZSWIM1, PACRGL, CDH17, TMPRSS6, LIPC, S1PR3, FAM227B, KMT2B, MAFF, C7orf33, CARD18, B4GALNT1, SLC7A13, HYAL2, CDHR4, PCDHGB1, C5AR1, RGPD5, PLEKHN1, SMKR1, GFRA3,
ZC3H14, PTGER2, APOA1, XIRP2, TMEM278, SV2C, ZBTB8B, DUSP28, LAMB3, NHLRC4, PHETA2, CASP6, CER1, TRIO, SPATA25, KY, POU3F2, OR52A5, PLAAT2, KASH5, ALKAL1, CD5, TRIM73, CALCA, ERICH6B,
SCN4B, APCDD1, HES2, MGAT5B, BMP8A, ETV7, SLC5A7, RIN1, TRHR, CFAP119, RASA4, CDC14A, GJD3, ABCC9, ACOT1, SMCO4, GARIN1A, RCSD1, STAG3, MKKS, CDHR2, C1orf53, CIMIP4, RAB27B, SLC23A1,
EMILIN2, TRAF3IP3, GTPBP10, CTNS, LRRC32, KLK3, PBXIP1, MUC20, DLK2, MAGEA4, BTNL2, ANPEP, KLHL2, SNAP91, SIAH3, EFCAB5, RHCG, ABCA12, TFF2, ZC3H6, LRRC73, FRK, CFAP97D2, FBXL8, PAM,
AGPAT5, CHODL, TCIM, GPRC5A, TGS1, ENPP6, HPGDS, MCHR1, C12orf42, PDCL2, MBNL1, PLSCR2, PKD1L1, PCDHA8, OR51L1, LBHD1, LCT, DUSP29, TTC16, PCDHGA11, BEND3, SPINK1, TMEM109, SPHK1, IL5RA,
ODAPH, TMC2, HMX2, SPEF1, LRRIQ3, TBC1D28, HMGB4, PCDHGC5, NRGN, AKNAD1, AJM1, SPICE1, PCDHGB2, OLAH, MAGIX, TMEM276, SETDB2, OIT3, NOS1AP, FBXW9, HGD, SPDYE2B, C9orf57, FAAH2, PCDHB14,
OR56A1, FAXC, LGALS14, GPR52, ABCG4, CLEC20A, MATCAP2, RNF222, PCDHA2, FAM216A, PPP1R3E, H4C1, ZNF66, RHBDL1, PLA2G2C, SERPINA10, CYP4Z1, FGF2, LSMEM1, OR4F17, ZNF222, OR2F1, MYL7, LYVE1, KRT222,
NKX6-1, TMPRSS4, UBE2L5, PCDHGA4, FYB2, ZIC1, GLUL, ABCG5, MYT1L, MED31, CHRNB4, ENTPD8, CD300A, NEURL1B, CNTN6, MVD, MYOT, SYT1, DUSP26, PRTN3, NWD1, IGFL4, TMEM86B, NAA35, SPATA32,
INPP4A, SIMC1, SMCO1, PROM2, PNMA6F, CPED1, ANXA9, TNFRSF13B, CFP, ELF4, CPXM1, ESYT2, FOXN4, ATOH7, ACTR3C, RBL2, PDE6A, SLC22A3, ACKR3, PDE7B, C1QTNF8, TRPM2, ATG10, TGM4, PRAM1,
CDH22, CYP2E1

Silenced gene: TNFRSF1A
